Organism: Homo sapiens
Source: Harmonizome dataset Carcinogenome Chemical Perturbation Carcinogenicity Signatures
Set type: small molecule perturbation
Association: gene-small molecule perturbation associations by differential expression of gene following small molecule perturbation
Measurement: gene expression by L1000 assay

Increased expression (43):
- ARID5B (AT-rich interaction domain 5B)
- FHL2 (four and a half LIM domains 2)
- AGR2 (anterior gradient 2, protein disulphide isomerase family member)
- IKBKE (inhibitor of nuclear factor kappa B kinase subunit epsilon)
- NUCB2 (nucleobindin 2)
- ZNF586 (zinc finger protein 586)
- PPARG (peroxisome proliferator activated receptor gamma)
- TGFBR2 (transforming growth factor beta receptor 2)
- AGL (amylo-alpha-1,6-glucosidase and 4-alpha-glucanotransferase)
- DNAJB2 (DnaJ heat shock protein family (Hsp40) member B2)
- E2F2 (E2F transcription factor 2)
- EIF1AY (eukaryotic translation initiation factor 1A Y-linked)
- FKBP14 (FKBP prolyl isomerase 14)
- HOXA5 (homeobox A5)
- KDM5D (lysine demethylase 5D)
- LOC128031832 (uncharacterized LOC128031832)
- ABCB6 (ATP binding cassette subfamily B member 6 (LAN blood group))
- SYNGAP1 (synaptic Ras GTPase activating protein 1)
- CGRRF1 (cell growth regulator with ring finger domain 1)
- CCDC7 (coiled-coil domain containing 7)
- SIGLEC5 (sialic acid binding Ig like lectin 5)
- CALU (calumenin)
- ABHD14A (abhydrolase domain containing 14A)
- IER3 (immediate early response 3)
- NDUFV2 (NADH:ubiquinone oxidoreductase core subunit V2)
- DUSP4 (dual specificity phosphatase 4)
- TERF2IP (TERF2 interacting protein)
- MAP3K19 (mitogen-activated protein kinase kinase kinase 19)
- RBP3 (retinol binding protein 3)
- PLS1 (plastin 1)
- SUOX (sulfite oxidase)
- ZFC3H1 (zinc finger C3H1-type containing)
- MKNK1 (MAPK interacting serine/threonine kinase 1)
- DAPK2 (death associated protein kinase 2)
- ZMPSTE24 (zinc metallopeptidase STE24)
- FGF17 (fibroblast growth factor 17)
- BAX (BCL2 associated X, apoptosis regulator)
- MYBPC3 (myosin binding protein C3)
- GRB2 (growth factor receptor bound protein 2)
- SMAD3 (SMAD family member 3)
- GALP (galanin like peptide)
- CRLF1 (cytokine receptor like factor 1)
- FKBP6 (FKBP prolyl isomerase family member 6 (inactive))

Decreased expression (27):
TRAP1, RGS2, PSRC1, CDC25B, S100A8, VDAC1, ADRB2, TSC22D3, SGK1, GADD45B, CIAPIN1, XPNPEP1, LYPLA1, DERA, AXIN1, NSDHL, SMC1A, CDK4, ENTPD6, FXYD6-FXYD2, OXCT1, TMEM147, PIP5K1B, NFIL3, PSMC4,
PLPP6, EIF4ENIF1

Set: CRCGN016_MCF10A.WT.HP_24H:P03
chlormadinone acetate 11.01 um perturbation at 24 h in MCF10A.WT.HP (Carcinogenome)
